Organism: Homo sapiens
Source: Enrichr library LINCS L1000 Chem Pert
Set type: genes differentially expressed after treatment with a drug or compound
Resource: https://clue.io/

Up-regulated or higher (28):
- COL10A1 (collagen type X alpha 1 chain)
- HSPA13 (heat shock protein family A (Hsp70) member 13)
- MKNK1 (MAPK interacting serine/threonine kinase 1)
- ENDOU (endonuclease, poly(U) specific)
- NPAT (nuclear protein, coactivator of histone transcription)
- INPP5D (inositol polyphosphate-5-phosphatase D)
- CDHR1 (cadherin related family member 1)
- SNHG20 (small nucleolar RNA host gene 20)
- RAC2 (Rac family small GTPase 2)
- CCL5 (C-C motif chemokine ligand 5)
- AKIRIN2-AS1
- ERLIN1 (ER lipid raft associated 1)
- PTK2B (protein tyrosine kinase 2 beta)
- OR10J1 (olfactory receptor family 10 subfamily J member 1)
- DDX31 (DEAD-box helicase 31)
- H2BC8 (H2B clustered histone 8)
- CAPG (capping actin protein, gelsolin like)
- SYNGR3 (synaptogyrin 3)
- ENPP1 (ectonucleotide pyrophosphatase/phosphodiesterase 1)
- ADH5 (alcohol dehydrogenase 5 (class III), chi polypeptide)
- KCNK7 (potassium two pore domain channel subfamily K member 7)
- CDC14B (cell division cycle 14B)
- ZNF148 (zinc finger protein 148)
- EP300 (EP300 lysine acetyltransferase)
- EGFR (epidermal growth factor receptor)
- PROS1 (protein S)
- PMM2 (phosphomannomutase 2)
- EHMT1 (euchromatic histone lysine methyltransferase 1)

Down-regulated or lower (40):
- ADAM5 (ADAM metallopeptidase domain 5 (pseudogene))
- ADGRA2 (adhesion G protein-coupled receptor A2)
- AGXT (alanine--glyoxylate aminotransferase)
- AHCYL2 (adenosylhomocysteinase like 2)
- ALDH6A1 (aldehyde dehydrogenase 6 family member A1)
- APAF1 (apoptotic peptidase activating factor 1)
- ARL1 (ARF like GTPase 1)
- ARMC8 (armadillo repeat containing 8)
- ASB1 (ankyrin repeat and SOCS box containing 1)
- ATP6V0A1 (ATPase H+ transporting V0 subunit a1)
- ATP8B4 (ATPase phospholipid transporting 8B4 (putative))
- BABAM2 (BRISC and BRCA1 A complex member 2)
- CD7 (CD7 molecule)
- CDC16 (cell division cycle 16)
- CHRNA4 (cholinergic receptor nicotinic alpha 4 subunit)
- CMA1 (chymase 1)
- COL4A6 (collagen type IV alpha 6 chain)
- COL5A1 (collagen type V alpha 1 chain)
- DAXX (death domain associated protein)
- EED (embryonic ectoderm development)
- EGFR (epidermal growth factor receptor)
- FOLH1 (folate hydrolase 1)
- FXYD3 (FXYD domain containing ion transport regulator 3)
- GABRG2 (gamma-aminobutyric acid type A receptor subunit gamma2)
- GFI1B (growth factor independent 1B transcriptional repressor)
- GPLD1 (glycosylphosphatidylinositol specific phospholipase D1)
- GPM6A (glycoprotein M6A)
- GRK3 (G protein-coupled receptor kinase 3)
- GUCY1A2 (guanylate cyclase 1 soluble subunit alpha 2)
- H2BC5 (H2B clustered histone 5)
- KIFBP (kinesin family binding protein)
- MYL9 (myosin light chain 9)
- NENF (neudesin neurotrophic factor)
- OXCT1 (3-oxoacid CoA-transferase 1)
- PRUNE1 (prune exopolyphosphatase 1)
- PSME2 (proteasome activator subunit 2)
- SACK1E (scaffolding CK1 anchoring protein E)
- SATB1 (SATB homeobox 1)
- TIMM17B (translocase of inner mitochondrial membrane 17B)
- WIPF2 (WAS/WASL interacting protein family member 2)

Set: CPC006 MCF7 24H-manumycin a-9.08
